Organism: Homo sapiens
Source: Harmonizome dataset LINCS L1000 CMAP Chemical Perturbation Consensus Signatures
Set type: small molecule perturbation
Association: gene-small molecule associations by differential expression of gene following small molecule perturbation
Measurement: gene expression by L1000 assay

Increased expression (217):
ELL, SLC12A3, KBTBD11, SLC8A2, SERPINB2, PLCL1, RTL8C, SLC2A3, FAIM, MAST2, STARD8, CD28, ANKRD11, ZNF281, BBOX1, MACROH2A1, LRRK1, TZMP1, GYPC, N4BP3, KAT6B, DHDDS, PPP1R15A, MYH9, GRB10,
LCP2, FLT1, IL1B, PFN1, FAM13A, KCNN2, REXO2, SATB1, AKT3, RHO, GNAQ, PLCH1, UBE2J1, RPS17, TCEAL9, COTL1, WAC, HSPB1, FBXL14, SCAMP5, PROM1, RBMS1, NPHS2, MTUS2, CHST11,
MYO7A, DOCK3, RGS5, SNU13, PTPRM, CPN1, TMEM204, SIRAL2, CEBPD, TIMP3, ADAMTSL3, CSPP1, CDC42SE1, KCNJ16, NCOR1, ZMIZ1, FNDC3B, SLC4A4, LARP4B, LRRFIP1, SCARF1, NUMB, RSRC2, WHR1, FAM174C,
HTN1, HTN3, MICAL1, PPP1R10, MGAT4C, PLSCR4, UMOD, YWHAH, GADD45B, HGF, PBXIP1, PHC1, AMPD3, MSN, TNRC6B, EIF4EBP1, NPAP1, BTBD2, SERPINB10, TNFAIP8, EDEM1, ARHGEF2, TLN2, LINC00115, UBE3C,
RTL8A, HAO2, GREM1, TESMIN, CA7, TASOR2, RAB11FIP3, FARP1, TACR1, GFRA4, CDC42EP1, TIMM13, REPIN1, OXSR1, CREB3L2, MYC, TSPOAP1, AZU1, ITFG1, RPS24, CDR2L, RIPPLY3, IER3, TTYH1, DUSP10,
LHPP, SYDE1, TRPV5, ZBED4, FAM32A, HMGA2, MZB1, RIC3, PARD3, RAB36, RPL27A, DDOST, ACKR2, APLP1, UBE2E1, CES3, PCCB, UBE2H, CAPN6, LRRN2, KLHL21, BBS1, EEF1AKMT3, ACADM, C2CD3,
GKN1, PPP1R11, COPS7A, PFKFB2, SCN3A, YRDC, LOC202181, HDHD5, PLAUR, CPEB1, OPRK1, IER5, GPBP1L1, ENTREP3, EHD3, GSAP, GATAD2A, MLXIP, DDX3X, NME7, GGA1, CMAHP, AMBRA1, SLC1A1, CACNA1D,
SFI1, GPHN, DTX3, MLLT10, KAT2A, ELMO1, MEFV, RPS20, AQR, PDE6B, AJAP1, MAPK14, SVIL, ARMCX3, KCNA3, TPP2, DUSP1, ACTN1, PODXL, RASGRP2, TTC17, USP25, VILL, MRTFA, RBM47,
GABRD, SLC9A5, PRKCQ, ARHGAP44, SALL1, MSL1, PLCE1, CTSG, NLRP3, RNF130, ATAD2B, TLE1, DENND5A, INAVA, RIPK2, PRG2, RNASE3

Decreased expression (223):
HSDL2, ZNF606, ADRB2, TNFRSF1B, ABCB4, MYL2, FEZ1, RAB40AL, SOHLH2, EPYC, CD8B, CYP1A1, CSRP3, PLA2G2A, KLK11, IL13RA2, RAE1, IFI35, COMP, NDUFS6, CCT6A, CASP6, BIRC5, CCN5, AKR1C2,
GALR1, MED4, PRPF40A, VPS26A, PDCD2, MICB, MYH2, HSD17B1, SLC25A20, DISC1, GZMH, PBRM1, LYPD3, KLRD1, GABRG3, CBR3, HP, AGMAT, H2AP, CDO1, FGF18, CKM, STARD7, TIMM22, PSMB1,
ATP5MC1, POU3F1, FAT4, SRD5A3, TRIP13, SLC35A3, PSMA6, RAB5IF, TMEM74B, TANC2, HRC, TSSK1B, SAR1B, MB, SLN, TNP1, HBQ1, SNED1, APMAP, SEPHS2, ASTE1, TNNC2, LMAN2L, CALHM2, APOC3,
PQBP1, MATN3, CKMT2, XPO1, PPP1CC, BLVRA, KPNA3, PREX2, LCN1, ECM2, PCDHGA9, CARD14, C4BPB, COPS8, TREX2, COX7A1, CITED1, CLOCK, GAL3ST4, ASCC3, RLN1, FASTKD3, NAT1, ACSL5, LZTS1,
RHBG, GZMB, PIWIL2, RDH14, AKR1C1, CCL16, TUBB2B, TGFB3, HLA-DRB6, RGS17, PSMB9, SNX17, SULT2B1, MICA, NEU2, ATXN7L1, DNAH17, CSTF1, IFNG, CFI, MRPS31, ITGB8, G3BP1, AUP1, ULK4,
DKKL1, CEP55, AURKB, PBK, UBE2D4, BTBD18, COL19A1, OLFML1, HLA-DOB, ATP6V0B, SERPINA3, SHROOM2, NAPG, TKTL1, LSAMP, RBMXL2, KLRF1, AMBP, EBNA1BP2, MLN, TPM3, SERPINC1, SERPINA5, RMDN1, KIF22,
TAOK1, OMD, TFPT, F7, PMCH, LANCL2, SRPX2, MLXIPL, ZMPSTE24, GLB1, KLK13, KATNA1, HS3ST1, SERPINF1, SIX1, MYCN, WWP1, F3, TRAFD1, LIM2, TRAPPC8, DNA2, CD8A, SGPL1, SLC67A2,
TMEM50A, SEPTIN7, HGD, HMGN3, OR7A17, MYLK3, TMEM106C, MCUR1, ENTPD6, COL10A1, ABCA4, MIOS, KLRK1, GNLY, DYNLT1, ADIRF, BPIFA1, PAEP, KLK12, AOC1, PRRX1, ISOC1, ITIH3, CHMP4A, TNNI2,
PSMG2, TMEM187, LRRC20, EDC3, TDO2, APOA1, LFNG, PYGB, OMP, PRF1, MGMT, HOXC13, SCUBE2, SLC2A8, NKAIN1, ROBO1, PSME2, CACNG4, GP9, NXPH3, KRT4, UNC119, ENPP4

Set: BRD-K44894536
